Organism: Homo sapiens
Source: Harmonizome dataset LINCS L1000 CMAP CRISPR Knockout Consensus Signatures
Set type: gene perturbation
Association: gene-gene associations by differential expression of gene A following perturbation of gene B
Measurement: gene expression by L1000 assay

Increased expression (250):
EIF1AY CHAC1 TMEM158 KDM5D HBD TARP RPS4Y1 HERPUD1 PRKCA ACP3 CORO1A RAD23B LTF SRC AHSP TPD52L1 SLC4A1 DNAJA3 HACD1 SLC6A8 DLK1 NME4 CHI3L2 BASP1 PIP5K1B
SELL CST7 ALAS2 S100A7 CHPT1 FCN1 TRIB2 SLC2A1 S100A12 CLCN3 PRUNE2 ALOX5AP NEFH MNDA CCR7 XPO7 CRYBG1 MS4A1 NIBAN1 CSGALNACT1 CLCA2 SVIL SERPINE2 NRIP3 PDZK1IP1
ARG1 FABP7 PTPRK PACSIN2 EPB42 ZFAND5 LGALS13 SNCA SEPTIN9 IL2RG MPO GYPC BCL11B IKBKE CTSG TAL1 AK1 DENND2B WFDC1 LBH SELENBP1 ACTB WNT5A SLC2A5 ADD2
CD59 LAMP3 RXRA SLC22A3 PRKACA NES XK RRAGA G6PD STAC SLC16A1 SLC22A4 KLK2 PITX3 TARBP1 DDX3Y GYPA IFITM1 LGALS3BP OLFM4 HMBS CLTC MALL FBXO11 BLVRB
BCAS3 TLK2 NIPSNAP1 CD3D TTC3 SORL1 KANK1 AMD1 PRG2 VLDLR CD3E KAZN CDK19 CXCL13 COG7 ZBTB18 SLC14A1 MAP3K5 SPINK2 ACE2 PYGB APOBEC3A P3H2 ITK KIF20A
CKAP4 RNPS1 PSPH RUNX3 CPA3 KLK3 GPI PRTN3 MET LCK SPTA1 MMP8 VEGFA SRD5A1 EEIG1 KCNN4 FBXW2 BTN3A2 MS4A3 NPY KLF1 CUL4B TMPRSS2 MPHOSPH8 BCL2A1
TRMT2B ATP1A1 PDE4B PFKP AGPAT1 CITED2 CWH43 PPM1H R3HDM2 EPB41L4B DUOX2 USP9Y APOBEC3B TMCC2 ALDH5A1 ZNF318 FAM30A HSDL2 TAF15 PRPF4 DCT AK4 ALOX5 KCNMB1 BTN3A3
HIRA ABCC4 WWTR1 ODAM TRAPPC3 ATP8A1 PTP4A1 FCMR FCER1A DHTKD1 BACE2 COCH KRT1 COX15 POPDC3 GPR18 HERC6 ETFB AMACR BDNF ELAVL1 RGS1 MYBL1 NTS PI3
AKAP7 ANXA6 TCTA NT5DC2 MAGED1 TLE4 IGFBP2 HDDC2 PRC1 MSRB2 CBX7 XYLT1 SOX9 ATP5MC2 CA12 CHI3L1 EIF2AK2 GSAP SMARCD2 SEC13 LY75 SLC25A37 SLC5A6 VEGFC ERAP2
DHRS11 IFITM2 TNKS2 KLK11 GJA1 LSP1 TNFAIP3 ATP6V0C USP18 ASPM ATP11B KRT81 BCLAF1 ELP1 BANK1 WT1 ATP10D KYNU ZMYM3 SLC3A2 LARS1 BTN3A1 CEACAM8 LRIF1 IGSF1

Decreased expression (250):
ASPN, ADIRF, KRT19, XIC, MFAP5, PTGIS, AGR2, S100A2, MGP, MXRA5, FABP4, CXCL14, EMP1, CFD, SCGB2A1, SPINK1, MT1M, THBS4, SDC2, CLEC2B, DCN, PLLP, LAMP5, GPNMB, HSPA1A,
IL1R1, SFRP4, GREM1, KRT7, PDGFRL, CTSK, TIMP3, RAMP1, MT1E, TIMM17B, RGCC, GLUL, UCP2, FKBP5, ELK3, TFF3, FMOD, CP, PLAAT3, TAGLN, MT1F, SLC20A1, CCND1, CCNA2, COMP,
SPON1, CILP, COL10A1, THBS2, ESR1, SLCO4A1, KRT8, SCGB2A2, EVI2A, SCNN1A, ASRGL1, SERPINF1, SCGB1D2, CHD4, CLEC3B, ADH1B, MMP1, MGLL, EIF4G1, IL17RB, WSB1, CCN2, ALB, TCF4, SPRED2,
NFATC4, MNAT1, ANXA5, HSPA6, DPT, CRIP1, DYNLL1, CD40, S100P, FGL1, TMPRSS4, SCG5, LRRFIP1, ID1, PDE10A, PDZD2, GOLGA8A, AEBP1, PLTP, BRD2, ARHGAP29, MACROH2A1, MT1X, KRAS, FADS3,
LAMA2, CD9, AKAP12, CD163, LYN, MECOM, CPE, APOD, DOCK4, BRD4, GNAS, PCDH17, EGR1, TFPI, COL11A1, CES1, AKAP8, SLIT2, POSTN, CSNK1A1, PUDP, APOE, COLEC12, COL16A1, PDGFRA,
POLR2D, C4BPA, PPARG, MRPL13, TXLNA, ZNF423, SERPINA5, NBPF10, CHKA, BPIFA1, AKR1C2, GPR137B, EFNA1, COL6A2, BIK, C3orf52, RGS5, KIAA0040, TIMP2, SDS, PFKFB3, GCH1, TPPP3, C3, CCND2,
PNN, LAMC2, ABHD3, OMD, ANO1, PTPRN2, SST, KRT18, SLC39A8, MYH11, MMD, SFN, TPD52, MAOA, ADGRF5, NUAK1, CXADR, CCL18, DUSP11, SKIC2, GRK2, KRT5, DACH1, CRABP2, AGAP1,
PLIN1, HOXB2, ZNF232, INSR, RPS6KA5, EGFL6, WASHC5, GAREM1, LOXL1, SEPTIN10, NEAT1, KLF13, SMAD7, CEL, RECQL, BEX1, SMYD3, CLDN5, EIF5, GNG11, ESF1, MMP2, LIMCH1, AKR1C1, CD14,
TMT1A, AHR, TRPM4, ACKR3, GLA, LIMS1, DACT1, COL5A2, C21orf91, C2, CUEDC1, FBLN2, NXN, ZC2HC1A, THY1, SPRY1, HS3ST2, HOXB6, MUC16, SLIT1, ADGRL2, HOXC6, ANKRD11, MATN2, CTSC,
SDC4, CFH, KIF1A, CGRRF1, MYO5C, QKI, MAFB, MKNK1, NOP2, DOCK9, ELOC, KDM6A, BGN, PPP1R16B, MSLN, CYRIB, PLAU, SLPI, PTS, GPX3, AURKB, ISLR, SLC31A2, CDS2, ID3

Gene list: HTR6
5-hydroxytryptamine (serotonin) receptor 6, G protein-coupled. This gene encodes a protein that belongs to the seven-transmembrane G protein-coupled receptor family of proteins. The encoded protein couples with the Gs alpha subunit and stimulates adenylate cyclase to activate the cyclic AMP-dependent signaling pathway. This receptor is thought to regulate cholinergic neuronal transmission in the brain. Several antidepressants and antipsychotic drugs have a high affinity for this receptor. [provided by RefSeq, Aug 2013] (NCBI Entrez Gene Database, 3362)
Link: https://ncbi.nlm.nih.gov/gene/3362
